# Isobutyraldehyde

Organism: Homo sapiens
Source: Enrichr library LINCS L1000 Chem Pert Consensus Sigs
Set type: genes differentially expressed after treatment with a drug or compound
Resource: https://maayanlab.cloud/sigcom-lincs/#/Download

Up-regulated or higher (246):
MMD, PLEK, RELB, BEX3, NCF2, EXPH5, OLFML2A, PDZD2, HEY1, C2CD5, CCR7, MECOM, TUBA1A, TLE4, EXOC5, ACTG2, BCL2A1, ZSCAN31, RASSF2, IFI44, TAF9B, HPGD, NCALD, ZBTB38, ENPP2,
UBQLN2, PLEKHA1, RESF1, PLEKHJ1, MAGT1, SOBP, OAS2, PLCB1, FILIP1L, DRC9, RGCC, SIRT3, MEIS1, FLT1, HOXB6, TPBG, GPATCH8, VDAC1, EBI3, IMPDH2, CDC20, CSF1R, NPIPB3, SCGB1A1, CST3,
COG7, MAL, XAF1, CD84, GJA1, SMC1A, CXADR, DDX60, GPC3, PSMD10, ZNF264, PALMD, IKZF1, RSAD2, ZMAT3, BST2, LAMB1, IGFBP2, PECR, REEP1, ITPKB, IFIH1, LRRC17, VASH2, GNAS,
PRF1, CASP2, ZYX, IL1RN, COL4A5, SNX11, LAMP3, ABCG1, RNF125, OASL, SAMD9, HUWE1, FSTL1, LEFTY1, SET, F8, SELENOP, ZNF665, SEMA3G, C3, KIF20A, TYROBP, PCNA, ADGRL2, NFKBIA,
MTUS1, FCN3, SCNN1A, ENG, F13A1, PIEZO2, PPID, CD14, C1QA, HBB, TYMS, TGIF2, COL4A6, ADORA2B, GPR37, EIF2S3, FKBP10, ERAP2, CA2, COLEC12, ANXA3, PJA1, INSM1, MYBPC1, TSC22D3,
IFIT1, ISG15, PTCH1, LAPTM5, PBX1, C5AR1, AK4, RSL1D1, TESC, KIF14, MX2, IFITM3, TPM2, MX1, P4HTM, NUSAP1, TJP2, CD93, CENPF, DENND1B, PPP2R5E, ADARB1, RUNX3, TUBB, STK10,
HOXB5, NELL2, LPL, USP18, A2M, IFI27, AUTS2, MPZL2, LAMA4, LTF, TBX2, POGLUT1, CRK, ATP2B4, ESR1, SPIN1, IFI6, SLC35E1, LDB2, PCLAF, UBXN7, PRPF4, PLS3, NOP56, ITM2A,
UPK3B, DSC2, PNRC1, KIAA0753, SDC2, PPBP, MUC16, FABP4, HEATR1, TNFSF10, PODXL, TREM1, HERC6, MKNK1, SNRK, OAS1, SYT17, AOPEP, CX3CR1, DHRS7, NCK1, CDH5, TMEM204, PDE3B, DLD,
CD36, TGFBR3, MCOLN1, IFITM2, OAS3, TIE1, NVL, RAD23B, TMPRSS3, RASGRP3, CDC42EP4, GZMH, COL6A1, ASPN, KRT18, MYRF, CAMK2N1, LY6E, TNNC1, CXCL10, HERC5, RBBP7, ZNF185, THOC2, RAB40B,
SERPINF1, KLF6, IFIT3, IFI44L, PEG3, EEF1A2, TNFSF4, IFITM1, MARCO, PSMD6, CD40, RFTN1, DMD, IGF1, DIAPH2, PTPRO, MARCKS, MMP19, ADAP2, MARF1, PHLDA3

Down-regulated or lower (245):
PKP4, IL1B, RRS1, CCL20, PI3, KDM5D, ITGAE, CSGALNACT1, LCN2, GPER1, SLC7A5, ABHD4, EFEMP1, HMGCS1, ARL8B, MT1G, CYP1B1, CEP57, SLC67A1, VCAN, CYCS, PFKM, SUPV3L1, GPX2, MSMO1,
TES, SCGB2A2, VPREB3, IGFBP5, PDE4B, FTH1, DEFA4, MAMLD1, EFHD1, ECM1, GLIPR1, COPS8, GALNT1, SLC19A2, RHOB, MDFIC, GNA11, TPSB2, CCN2, AKR1C1, WASHC4, GLUD1, TXNRD1, ANK2, HMGN3,
S100A12, TSPAN7, IRS2, DUOX2, CD27, PNOC, COL4A3, LGR5, G0S2, LRP4, GNG7, COL14A1, CD79A, ITM2C, ALDOB, GPX3, CXCL8, HLA-DPB1, SLC4A4, SLC38A1, DYNC1I1, CRISPLD2, PPP1R3C, EDEM1, CHI3L1,
MCUB, RAB5IF, KCNJ16, GEM, CAPN2, AKR1C3, SDC1, SLC16A4, SPP1, KRT81, HSD17B12, FLG, PDGFRA, UGCG, AGR2, F5, OSBPL9, QPCT, BHMT2, MT1H, ALOX5, SPINK1, SCN3A, POU2AF1, INHBA,
ATP2A3, GCLM, CHST15, NR4A1, CKAP4, MT1HL1, DUSP5, OLFM4, CISD1, ST18, SC5D, C1S, WTAP, PCOLCE2, NQO1, NT5E, HLA-DRA, SSBP2, SLC47A1, MT1F, ALDH1A1, UCHL1, BAALC, FABP7, TBP,
PDZK1, MZB1, STK26, RTN3, ELOVL5, CNN3, TRAPPC3, ID4, GSTM3, HMOX1, EVI2A, DUSP6, SERPINE1, SPART, CHPT1, GGCT, FAM117A, HTATIP2, NPTX2, S100P, SCRG1, P4HA1, NAMPT, TPCN1, TST,
LEF1, ALDH2, DKK1, CLGN, JCHAIN, BPI, GREM1, PTX3, LMCD1, SERPINE2, CTSA, CLCN3, DNAJB4, NTS, HEPH, MMP3, CD55, CDH2, CYBA, ADI1, TPSAB1, APLP2, TIAM1, SOX10, MICB,
PAQR3, AOX1, LSM5, ACAT1, MT1M, ITPR3, IMPA1, HLA-DPA1, CASP10, GCHFR, ABCC4, BAG2, GSTA1, CEACAM6, AKR1B1, SPC25, KRT15, MT1E, TSPO, BST1, HSPB8, CCR2, PID1, NRCAM, SCUBE2,
SH3BGRL3, S100A10, GNG11, SCPEP1, STC1, ALDH3A1, PDLIM4, GLS, HLA-DQB1, CEBPB, CRISP3, FADS1, SPOCK1, SLC39A14, TRIB2, P2RX5, TUBA4A, NR1H4, DUSP4, CXCL1, FGFR3, IDI1, C2CD2, PDZK1IP1, NPC2,
VPREB1, SLC7A8, OAT, MXI1, DNAJC6, IGHMBP2, SCGB1D2, SORD, ABCC5, LY96, CLIP3, AKR1B10, UGDH, FKBP11, TXNDC9, GCNT3, CYP51A1, DYNLRB1, EIF1AY, AKR1C2
